# MYDGF

Organism: Homo sapiens
Source: Harmonizome dataset LINCS L1000 CMAP CRISPR Knockout Consensus Signatures
Set type: gene perturbation
Association: gene-gene associations by differential expression of gene A following perturbation of gene B
Measurement: gene expression by L1000 assay

myeloid-derived growth factor. The protein encoded by this gene was previously thought to support proliferation of lymphoid cells and was considered an interleukin. However, this activity has not been reproducible and the function of this protein is currently unknown. [provided by RefSeq, Jul 2008] (NCBI Entrez Gene Database, 56005)

Increased expression (242):
SSBP2, RPS4Y1, PRPF4, DEGS1, GAS1, GAA, FST, KLK11, GSTM3, PDGFC, CDCA4, ITGAE, IPO13, G0S2, KCTD12, XIC, CASP2, VNN1, MEIS1, SDC4, NVL, FBP1, FXYD2, ALB, PAPSS2,
ANPEP, FGFR3, TOB1, DDAH1, TPSAB1, CPE, ZFP36L1, BCAT2, PTGS2, WNT5A, PLXNB2, PLLP, GPSM2, EPHX1, FOXD1, AFP, SCGB2A1, P3H2, PPP1R3C, MMP1, TIMM22, MGLL, GOLGA8A, BLNK, ELN,
NDRG1, LAMB1, ZBTB18, SLC3A1, MYBL1, COLEC12, PCP4, RRAGA, ID1, HOXC10, COBLL1, RIPK4, SOX9, DPYSL2, SNAP25, MECOM, NR2F1, FADS1, JAG2, SERPINE2, NOTCH2, MAP7, KAZN, APOH, EHD2,
MN1, ADGRG6, DPYSL3, TWIST1, HELLS, FASN, NSMF, CSGALNACT1, F3, SFTPB, NTS, AMBP, CELSR1, BASP1, PRRC2A, SLC7A1, LPCAT1, TARP, SRC, ATP8B1, MEIS2, TGFB1, AHNAK2, ABCC5, APMAP,
GUSB, KANK1, SPINT2, ARHGAP29, KDM5D, ACO1, CA12, HAL, HTRA1, NOTCH1, NMU, MOK, SLC37A4, ALG8, LTBP2, CLC, ERLIN1, ELAPOR1, PPP1R13B, TXLNA, OLFM4, PTK2, SCD, TBL1X, PILRB,
METRN, DCXR, RHOB, GTSE1, CDC7, CDC42BPA, ZNF329, KIAA0930, IGFBP5, DHCR7, CBX6, GRAMD1C, AMOTL2, PHC2, ACKR3, LAMA5, CHST2, TEX30, ESR1, CDC25B, TCTA, PPP1R1A, NXN, DLGAP4, PCSK1N,
PRKAR2B, PRG2, CRYBG1, CDKN2C, STEAP3, SAR1A, BEX3, PEG10, GCHFR, SHB, NPTX2, GGT1, LAPTM4B, KIF11, FBLN1, MAT2A, ADCY9, SKIC2, HLTF, G6PD, H1-10, TTR, PKD2, ITGA2B, ECM1,
CEBPA, SCAMP4, IGFBP1, BCL7B, CIT, NBEAL2, IGFBP4, SH3TC1, LSS, TRAPPC4, CBX5, LOXL2, NACC2, LAMP5, SLC7A8, DACH1, HPN, ATP1A1, APOB, IL1R1, FLNA, MRC2, THAP12, PTPN3, SPINK4,
NUP210, PRKCI, PIAS3, SEPTIN10, STK39, POLR2D, TMEM164, CDC42EP3, FTH1, SMYD3, CPB1, CTBP2, GBE1, REEP1, NAV2, TESC, NFATC3, MTCL1, BRD4, HNRNPH3, VCL, COL6A2, TNFAIP6, IGSF3, P4HB,
GPRC5C, HS2ST1, ENPP1, PDGFRA, LRRC15, TFPI2, KIF20A, LRP8, MSANTD2, TROAP, NAA40, PLD3, ENC1, TBC1D16, TUBGCP3, NPLOC4, STXBP2

Decreased expression (232):
IFI27, LTF, MX1, PUF60, COG7, CXCL13, IFI44L, MYBPC1, IFIT1, MAGEA3, KRT7, COL15A1, FGF13, OAS1, ISG20, IFI6, TAC1, ASPN, DCN, DNM1L, SRPX, TNFSF10, CCN3, SELENOP, SERPINA5,
IFI16, SPARCL1, THBS2, HPGD, RSAD2, TFF1, CD53, IFI44, OAS2, FKBP11, RARRES1, ENPP2, TPPP3, CD59, MAGEA12, MXRA5, PEG3, SFRP4, TUBB2A, POSTN, FABP7, SERPINF1, SMPDL3A, GPRC5A, CA2,
HNMT, IFIT3, SLC26A3, EMP1, ADH1B, ISG15, FABP5, CXCL12, EDN3, NPIPB3, C1S, CCN2, CMAHP, TTN, TBX3, HTATIP2, TPD52L1, CTSK, JCHAIN, C1QB, EGR3, MX2, DUSP5, ATF3, THBS1,
EDNRB, TSPAN8, KRT20, CLIC5, HLA-DQA1, EIF1AY, SSX1, UGP2, TRIM22, ECM2, CREM, IKBKE, LY96, MMP12, RALB, TACSTD2, RARRES2, GZMA, CDKN1A, NRCAM, CH25H, OAS3, OXA1L, LGALS9, IRS2,
CXCL8, MAF, SLN, HCP5, NES, CCL4, ABCG2, ALDH1A3, CD200, ENTPD1, TUBB2B, C1QA, SLC2A5, CSTA, REEP5, CHRNA1, CAPN3, CLCA4, ABCB1, SP110, LXN, CD55, STEAP1, NMD3, COCH,
TSPAN1, SERPINA1, CXCL10, FXYD3, SELENOT, VSNL1, KLF6, TMEM176B, MTUS1, ITM2C, TCIM, HCLS1, POU2AF1, DDX60, IKZF1, ARID4A, SSPN, H2AC6, LAMC2, DYNC1I1, CHGB, RELB, COL21A1, PLP1, GIMAP5,
CEACAM1, MCL1, HTR2B, ABCA8, HERC5, ERGIC2, FOSL2, MSX1, MUC5B, SERPING1, IFIH1, CASP10, ALDH1A1, LANCL2, DST, NPY1R, GZMK, SNAI2, P2RY14, SRPX2, ITGA4, A2M, COL14A1, NDN, COG5,
KRT23, RIGI, AIM2, GYPC, IRF7, PLPP1, ADAMTS5, GMPR2, SPTBN1, GPM6B, ZNF195, CCR7, LMCD1, APEX1, YBX3, OGN, TMEM47, ACTC1, FGF9, SELL, CHPT1, FN1, LRRN3, CTNNA2, ME2,
HLA-DRA, DEPTOR, GPA33, CRYAB, SPRED2, CD99, IL6ST, MUC16, PDE4B, UBE2L6, LY6D, IFNGR1, MAGEA4, TMEM140, DRC9, PRF1, STOM, CLCA1, THBS4, AEBP1, KPNA4, SSR3, ETNK1, TRAM1, HLA-DPA1,
AKAP8, CD163, SERPINB8, TNFAIP3, MYO1C, PRTN3, ARPP19

Link: https://ncbi.nlm.nih.gov/gene/56005
